CPC013 HCC515 6H-vorinostat-10.0
Homo sapiens, Enrichr library LINCS L1000 Chem Pert

Set type: genes differentially expressed after treatment with a drug or compound
Resource: https://clue.io/

Up-regulated or higher (86):
FBXO24, NPY, NREP, DNTTIP2, RNH1, CYP2A6, GBE1, BBIP1, CLTA, GOLGA1, DLGAP2, PHGDH, COPS8, ALDH7A1, TGFB2, HSP90B1, AP3S2, GADD45A, CASQ2, MLLT11, CLEC1B, DEPDC1, BTBD7, ABRAXAS2, EPCAM,
CCNA1, COL18A1, CDS2, CACNB2, ALDH9A1, C2orf68, ALDOA, HES1, CA12, AGL, GNAQ, ARHGAP28, APIP, XK, CYP3A43, DMAC2, MAP2K2, CCKBR, BCAT1, CENPC, BFSP2, ITGB4, DNAH3, HSPH1, BBS1,
HTR5A, MELK, ACADL, BBX, GNAI2, CINP, EPHA3, BNIP3, ISOC1, PAGR1, DICER1, CDKN2A, PSMB8, DMPK, ATN1, BAP1, CA5BP1, ACOX3, ZNF586, CCNA2, ATP13A1, DHRS12, MTMR7, CCND2, CALM3,
CLCN7, DRP2, IGHM, NCR3, ITIH3, CHRDL1, CORO1B, BSPRY, STX1A, LMAN1, EML3

Down-regulated or lower (66):
- AASDHPPT (aminoadipate-semialdehyde dehydrogenase-phosphopantetheinyl transferase)
- ABHD6 (abhydrolase domain containing 6, acylglycerol lipase)
- ACSBG1 (acyl-CoA synthetase bubblegum family member 1)
- ADM (adrenomedullin)
- ADSL (adenylosuccinate lyase)
- AKR1C1 (aldo-keto reductase family 1 member C1)
- ASAP2 (ArfGAP with SH3 domain, ankyrin repeat and PH domain 2)
- ASMT (acetylserotonin O-methyltransferase)
- BAHCC1 (BAH domain and coiled-coil containing 1)
- BAMBI (BMP and activin membrane bound inhibitor)
- BHLHE40 (basic helix-loop-helix family member e40)
- BLZF1 (basic leucine zipper nuclear factor 1)
- CACNA1I (calcium voltage-gated channel subunit alpha1 I)
- CALY (calcyon neuron specific vesicular protein)
- CASP3 (caspase 3)
- CDHR1 (cadherin related family member 1)
- CISD1 (CDGSH iron sulfur domain 1)
- CLCNKB (chloride voltage-gated channel Kb)
- COX7B (cytochrome c oxidase subunit 7B)
- DDX3X (DEAD-box helicase 3 X-linked)
- DKK3 (dickkopf Wnt signaling pathway inhibitor 3)
- DMAC2L (distal membrane arm assembly component 2 like)
- DNAJC4 (DnaJ heat shock protein family (Hsp40) member C4)
- DPYSL4 (dihydropyrimidinase like 4)
- EDNRA (endothelin receptor type A)
- ELAVL1 (ELAV like RNA binding protein 1)
- EMC7 (ER membrane protein complex subunit 7)
- ERLIN1 (ER lipid raft associated 1)
- FAM149B1 (family with sequence similarity 149 member B1)
- FGA (fibrinogen alpha chain)
- FRMPD4 (FERM and PDZ domain containing 4)
- GDI2 (GDP dissociation inhibitor 2)
- GHITM (growth hormone inducible transmembrane protein)
- H3C8 (H3 clustered histone 8)
- HLA-DOA (major histocompatibility complex, class II, DO alpha)
- IL12A (interleukin 12A)
- IMPDH1 (inosine monophosphate dehydrogenase 1)
- JMJD6 (jumonji domain containing 6, arginine demethylase and lysine hydroxylase)
- KCNA6 (potassium voltage-gated channel subfamily A member 6)
- KRT8P12 (keratin 8 pseudogene 12)
- L1CAM (L1 cell adhesion molecule)
- LHX1 (LIM homeobox 1)
- MAP4K5 (mitogen-activated protein kinase kinase kinase kinase 5)
- METRN (meteorin, glial cell differentiation regulator)
- NAV2 (neuron navigator 2)
- NUP93 (nucleoporin 93)
- PCM1 (pericentriolar material 1)
- PDE4DIP (phosphodiesterase 4D interacting protein)
- PHKB (phosphorylase kinase regulatory subunit beta)
- PLSCR2 (phospholipid scramblase 2)
- PLXNA1 (plexin A1)
- PPP1R14B (protein phosphatase 1 regulatory inhibitor subunit 14B)
- PRDX6 (peroxiredoxin 6)
- RRN3 (RNA polymerase I transcription factor RRN3)
- SGF29 (SAGA complex associated factor 29)
- SH3BP5 (SH3 domain binding protein 5)
- SLC29A1 (solute carrier family 29 member 1 (Augustine blood group))
- SSTR3 (somatostatin receptor 3)
- SUB1 (SUB1 regulator of transcription)
- TM9SF1 (transmembrane 9 superfamily member 1)
- TNPO2 (transportin 2)
- TRAM2 (translocation associated membrane protein 2)
- UBE3C (ubiquitin protein ligase E3C)
- XBP1 (X-box binding protein 1)
- ZNF148 (zinc finger protein 148)
- ZNF232 (zinc finger protein 232)
